# ZBTB17

Organism: Homo sapiens
Source: CM4AI KOLF21J CRISPRi Gene Perturbation Atlas, Harmonizome

Up-regulated genes (235):
VWA5B2 MYZAP MS4A6E RAB3D TRIM2 GLOD5 DNAAF6 TMEM61 ZNF354A FYB1 NUCB1 GEMIN6 FAM153A PPEF2 FAHD2A TDRD9 TBC1D12 FES GJC2 ERICH6 KYAT1 LILRB3 RLBP1 POU3F2 C9orf43
SLC22A4 MCIDAS PCDHGC3 RS1 BTNL3 COMMD1 HCN1 SPINK13 ARL14EPL HPR TEX53 REN LCN12 EXOC1L DDIAS RTN4RL1 TMEM217 CHRDL2 SAMD7 GOLGA8R EZHIP PRR4 GAD2 MIOX RXFP2
ZNF548 TEX48 ADAD1 PCDHAC1 P2RX1 IFNE OAZ2 BHLHE40 DCAF4L1 MYBPHL SIN3A C20orf204 GOLGA6D HLF TMEM71 FGD4 UBE2G2 FNDC9 KDM1A PTPN20 CCDC190 CSF1R CYFIP1 SLC18A2 CLIP4
E2F8 HOPX ZNF831 PHF24 PRB4 GNRH2 C17orf114 SLC6A2 UNC93A WDR64 PCDHA2 BPIFC TM9SF1 MRPL28 CNKSR2 CCN6 PLA2G4E GCOM1 ASPA NXPE4 CFAP210 PLGLB1 TPPP3 HGFAC OR14A2
MPP2 RAB6C ZNF326 GIPC3 PRR11 MCHR2 OXT RNF39 JSRP1 WNT9B SERPINB8 DEPDC7 FBXO15 PCDHA8 MFAP4 TIGIT KCND1 SLC27A6 LHX2 SPATA25 SPESP1 ZNF541 SCRT1 HAL FDCSP
RBPMS SLC11A1 CEP162 ZNF497 ERBB4 ADPRH OR7C1 GPR22 GAGE10 MEIG1 PERM1 IMP4 TMEM225B TDRD10 ENKUR NSUN3 GFY IDI2 PCDHAC2 SP7 ARHGDIB UMAD1 CD177 APBB1IP CCDC17
PROSER1 CATSPERD ACTN2 PCDHGB3 MMAA C2CD4D INHA C11orf42 FOXR1 PCDHGA2 FAM216B GAREM2 LYVE1 HTRA4 USH1G RIBC1 FRMD7 PGBD4 TENM4 EIF2S3B CD7 EGFLAM OR4D2 NDUFA11 DAO
HES2 PIANP LGALS12 KLF2 OOSP3 BCAM DRC11 COX7B2 CIBAR2 USP26 ADAM29 TJP2 GAL3ST4 PTPRQ MOBP MAGEC3 SIRPB2 PLN MUSK FGF20 SPEM1 H3C13 NFIX ALPK2 TWIST1
UNG PROX2 SLC16A11 C1orf56 SYNE3 ZNF551 VMO1 IL6 CYP2C19 OGT ERFE MRGPRX3 PLAC8 MAGIX RNASE6 P2RX7 CD1C UNC45B DNAJB1 C1QL4 MINAR2 TRPM1 TACR2 C11orf87 SMAP1
HYAL4 SIM1 PSKH2 HAMP TEDC1 TDRD6 SCNN1D ZNF703 CD19 ALB
